Organism: Homo sapiens
Source: Enrichr library RummaGEO DrugPerturbations 2025 (part 2 of 2)
Set type: genes differentially expressed after treatment with a drug or compound
Resource: https://rummageo.com/

Down-regulated or lower, continued:
ATP8A1, ATP8B1, ATP8B2, ATPAF1, ATRN, ATRNL1, ATXN7L3B, B4GALT1, BACE1, BACE2, BBS10, BBS2, BBS9, BCAR1, BCAR3, BCAS4, BCKDHB, BCKDK, BCL2L1, BCL9, BCORL1, BCR, BDNF, BICD2, BLCAP,
BLMH, BLOC1S5, BLTP2, BLVRA, BMAL1, BMERB1, BMF, BMP2, BMP4, BMP6, BNIP3L, BORCS5, BPHL, BPNT2, BRAT1, BRD3, BRD3OS, BRD7, BRF1, BTBD19, BTBD8, BTN2A2, BTN3A1, BTRC, BUB1,
BZW2, C12orf60, C14orf119, C14orf132, C1orf115, C1orf198, C1orf21, C1orf226, C1orf35, C2CD4B, C2orf69, C5orf22, C6orf47, C6orf89, C8orf88, CA12, CABIN1, CABLES1, CACHD1, CACNB3, CACNG7, CACNG8, CADPS2, CALCOCO1, CALCRL,
CALD1, CALM2, CAMK2D, CAMK2G, CAND1, CAPRIN2, CARD16, CARMIL1, CASP10, CASP8, CASP9, CASTOR1, CASTOR2, CAVIN2, CBR1, CBX1, CBX2, CBX3, CBX6, CBX7, CBY1, CCDC14, CCDC191, CCDC25, CCDC28B,
CCDC57, CCDC6, CCDC71, CCDC80, CCDC88A, CCDC88C, CCDC9B, CCL2, CCN2, CCNA1, CCND2, CCNDBP1, CCNJL, CCNY, CCNYL1, CD109, CD24, CD274, CD34, CD40, CD55, CD82, CD93, CDC123, CDC14A,
CDC42BPA, CDC42EP3, CDCA2, CDCA7L, CDH5, CDK13, CDK2, CDK5, CDS2, CDYL, CEBPZ, CELSR2, CELSR3, CEND1, CENPB, CENPC, CENPF, CENPI, CEP126, CEP131, CEP57, CEP63, CEP78, CERK, CFAP36,
CFAP54, CFAP97, CGNL1, CHAF1A, CHD4, CHMP6, CHN1, CHORDC1, CHPF, CHPF2, CHST12, CHST15, CHST2, CHSY1, CITED4, CKAP5, CKB, CLBA1, CLDN10, CLDN5, CLDN7, CLEC14A, CLEC16A, CLIP2, CLIP3,
CLMN, CLSTN3, CLTCL1, CNDP2, CNKSR3, CNN3, CNOT12, CNTNAP1, COA1, COASY, COG5, COL12A1, COL1A2, COLEC12, COQ9, CORO1A, CORO1C, CORO2A, CORO6, CORO7-PAM16, COX11, COX15, CPNE3, CPOX, CPSF3,
CPTP, CPXM1, CPXM2, CRACD, CRACR2B, CRBN, CREB3L1, CREB3L2, CRK, CRLS1, CRMP1, CROCC, CRTAC1, CRYBG1, CSNK1G2, CSTF2T, CTBP2, CTDSPL, CTIF, CTNNAL1, CTNNB1, CTNND1, CTSB, CTSC, CTTNBP2NL,
CUEDC1, CUL9, CUTC, CXADR, CXCL1, CXCL6, CXCR4, CYB5A, CYB5B, CYB5R1, CYBC1, CYFIP2, CYP2R1, CYP2S1, CYRIA, CYTL1, CYYR1, D2HGDH, DAB2, DACT3, DAPK1, DBN1, DBNL, DCAF12L1, DCAF16,
DCAF6, DCBLD1, DCTN1, DCTPP1, DCUN1D4, DDHD1, DDIT4, DDX11, DDX3Y, DDX42, DENND1A, DENND3, DENND4A, DEPDC5, DEPP1, DEXI, DFFA, DGCR2, DGKA, DGLUCY, DHCR24, DHRS13, DHTKD1, DHX32, DHX40,
DHX57, DIABLO, DIAPH1, DIPK1B, DKK1, DKK3, DLC1, DLGAP5, DMXL2, DNAAF2, DNAAF9, DNAJB5, DNAJC22, DNAJC30, DNMBP, DOCK1, DOLK, DOP1A, DOP1B, DPYD, DPYSL3, DRC10, DRC11, DYM, DYNC2I1,
DZIP1, DZIP3, ECD, EDN1, EEF1A2, EEF2K, EFCAB14, EFHC1, EFNA1, EFNA3, EFNA4, EFNB1, EFNB2, EFNB3, EFTUD2, EGFL7, EGLN1, EHD2, EHD3, EHD4, EHMT1, EID1, EIF1AY, EIF2AK4, EIF3C,
EIF4G3, ELAPOR2, ELMO1, ELMOD1, EMC2, EMCN, EMILIN1, EML1, EML2, EML6, EMP1, ENAH, ENC1, ENG, ENPP5, ENTPD4, EOLA1, EPAS1, EPB41, EPB41L4A, EPHA4, EPHB2, EPHB4, EPN2, EPOR,
EPS15, ERC1, ERCC6, ERG, ERI1, ERICH1, ERLEC1, ESM1, ETFA, ETHE1, ETV6, EVI5, EVI5L, EVL, EXOC2, EXOC3L1, EXOC4, EXOC6, EXOC6B, EXT1, EXT2, EXTL2, EXTL3, F11R, F2RL1,
FABP5, FAM107B, FAM117A, FAM120B, FAM124B, FAM131B, FAM168A, FAM171A1, FAM171A2, FAM234B, FAM241A, FAM43A, FAM50B, FAM89A, FAM89B, FAN1, FANCE, FANCG, FARS2, FARSB, FBH1, FBXL2, FBXL4, FBXL5, FBXO3,
FBXO34, FBXO38, FBXO42, FBXW2, FCHO1, FCHSD2, FDFT1, FGD5, FGF11, FGF5, FGFR1, FHIP1A, FIG4, FIGNL1, FILIP1L, FJX1, FKBP15, FKBP7, FLII, FLNB, FLRT2, FLT1, FLT4, FN3KRP, FNBP1,
FNBP1L, FOCAD, FOSL2, FOXC2, FOXO1, FOXP1, FOXRED1, FRMD4A, FRMD5, FSCN1, FTO, FUCA1, FXYD6-FXYD2, FYCO1, FYN, FZD2, FZD4, GAB3, GABBR1, GALM, GALNT1, GALNT10, GALNT17, GARRE1, GART,
GASK1B, GBA2, GBGT1, GBP2, GCA, GCH1, GCNT1, GDE1, GDF11, GDF6, GDPD5, GEMIN5, GFM1, GFOD1, GFOD2, GFRA1, GGACT, GIMAP1, GIMAP4, GIMAP6, GIMAP8, GIPC1, GIT2, GJA1, GK,
GLCE, GLG1, GLI1, GLI3, GLRB, GLT8D1, GMCL1, GMDS, GMPR, GMPS, GNA14, GNAI2, GNB1L, GNB5, GNG11, GNPTAB, GOLGA6L9, GOLGA8A, GOLGA8B, GPAT4, GPBP1L1, GPC2, GPHN, GPR160, GPR162,
GPR173, GPR176, GPR37, GPRC5A, GPRC5B, GPRIN1, GPX3, GRAMD1A, GRAMD1C, GRAMD4, GRAP, GRB10, GRB14, GRB2, GRK5, GSDMB, GSDME, GSPT2, GSTM1, GSTM4, GTF2F2, GTF2H4, GTF3C1, GTPBP3, GULP1,
GVQW3, GYG2, GYPC, H1-0, H1-10, H2AZ2, HACD4, HADH, HAPLN3, HDAC1, HDAC2, HDAC3, HDGFL2, HEATR3, HEMK1, HERC1, HERC2, HHEX, HHIP, HIBADH, HIBCH, HID1, HIF1A, HIF1AN, HILPDA,
HIP1, HJURP, HLA-A, HLA-B, HLA-F, HLTF, HMG20B, HNRNPD, HNRNPR, HOMEZ, HOOK2, HPS3, HPSE, HS2ST1, HS3ST1, HSD17B4, HSDL2, HSPA12B, HTR1B, HTRA1, HYCC1, IARS2, IBTK, ICE2, IDH1,
IDH3A, IER3, IFIH1, IFT122, IFT140, IFT172, IFT43, IFT57, IFT70A, IFT70B, IFT80, IGFBP2, IGFBP4, IGSF3, IGSF8, IKBKE, IL11RA, IL17RD, IL18, IL4R, IMPA2, INAFM2, INKA2, INPP4A, INPP5A,
INPP5D, INPP5F, INPP5K, INSIG2, INTS13, INTS4, INTS8, INTS9, IPO9, IQGAP2, IQSEC1, IRAK1BP1, IRF2BP2, IRF2BPL, IRF6, IRGQ, ISCA2, ITGA6, ITGB3, ITGBL1, ITM2C, ITPR1, IVNS1ABP, IWS1, JAG2,
JAK1, JAM3, JARID2, JCAD, JMJD4, JPT1, JRKL, JUP, KANSL1, KAT14, KATNIP, KCNAB2, KCNK6, KCNMB4, KCTD12, KDELR2, KDM1A, KDM1B, KDM5B, KDR, KIAA0513, KIAA0930, KIAA1328, KIAA1549L, KIAA1671,
KIF1A, KIF20B, KIF3A, KIF5C, KIF7, KIFAP3, KLF12, KLF13, KLF7, KLF8, KLF9, KLHL13, KLHL22, KLHL23, KLHL29, KLHL6, KLHL9, KLK1, KNOP1, KNTC1, KPNA2, KREMEN1, KRTAP11-1, KSR1, L1CAM,
L3HYPDH, LAMA4, LAMB1, LAMP3, LANCL1, LAPTM4B, LAS1L, LAYN, LCMT1, LDAF1, LDB2, LDHD, LDLR, LDLRAP1, LFNG, LHFPL2, LIMA1, LIMCH1, LIPG, LIX1L, LMAN2L, LMCD1, LMO2, LMOD1, LMTK3,
LPAR6, LPCAT2, LPCAT3, LRBA, LRIG1, LRIG3, LRP6, LRRC1, LRRC20, LRRC28, LRRC32, LRRC42, LRRC49, LRRC75A, LRRC8B, LRRC8C, LRRFIP1, LSG1, LSM14B, LSM2, LTA4H, LTBP4, LUC7L3, LUZP1, LYL1,
LYPD1, MADD, MAGEF1, MAGEH1, MAGI3, MALL, MAMDC2, MAML2, MAML3, MAN1C1, MANSC1, MAP2K5, MAP2K6, MAP3K12, MAP3K13, MAP3K4, MAP3K5, MAP4K2, MAP4K4, MAPK14, MAPK8IP1, MAPKAP1, MAPRE2, MAPRE3, MARCHF2,
MARCHF4, MARCHF9, MARCKS, MARCKSL1, MARK4, MAST4, MATCAP1, MAVS, MB21D2, MBD5, MBOAT2, MCC, MCCC1, MCM3, MCTP1, MCU, MCUB, MDC1, MECOM, MED14, MED20, MED21, MED22, MEF2C, MEGF9,
MEIS1, METAP1, METAP2, METRN, METTL23, MFGE8, MFN1, MGAT5, MGP, MIA3, MICAL1, MICAL2, MIDEAS, MIMS2, MINDY3, MIS18BP1, MKNK1, MLLT1, MLLT3, MLXIP, MMAB, MMD, MMP1, MMP15, MMP2,
MMS19, MNAT1, MOGS, MPRIP, MPZL1, MRI1, MRPL14, MRPL16, MRPL17, MRPL32, MRPL55, MRPS25, MRPS27, MRTFB, MSH5, MSH6, MSN, MSRB1, MTA1, MTCL1, MTFR1L, MTHFD1, MTHFR, MTIF3, MTOR,
MTSS1, MTUS1, MXI1, MYC, MYCBP2, MYH10, MYH9, MYLK, MYO10, MYO1B, MYO1D, MYO1E, N4BP1, N4BP3, NAA15, NAA40, NABP1, NATD1, NBAS, NBEA, NCAM1, NCAPD2, NCK1, NCK2, NCKAP5L,
NCKIPSD, NCOA1, NCOA7, NDRG4, NDUFS1, NECTIN1, NEDD4L, NEDD9, NEFH, NEK1, NEK9, NES, NEU3, NFATC4, NFIB, NFS1, NHSL2, NHSL3, NIBAN1, NID2, NIPAL3, NIPSNAP1, NISCH, NKTR, NLK,
NLN, NME7, NMT2, NOA1, NOL4L, NOMO2, NOMO3, NOP9, NOS1AP, NOTCH3, NOVA2, NPAS1, NPRL2, NPTN, NR3C2, NRARP, NREP, NRG1, NRGN, NRM, NRP2, NTN4, NTPCR, NUAK1, NUDCD3,
NUDT11, NUDT4, NUDT6, NUMB, NUP160, NUP93, NVL, NXN, NXPE3, NXPH3, NYNRIN, OAF, OAS1, OAS2, OAS3, OAZ2, OCLN, ODF2L, OGDH, OGDHL, OGFRL1, OMA1, OPRL1, ORC5, ORMDL3,
OSBPL5, OSBPL6, OSBPL7, OSBPL9, OSTF1, OXA1L, OXNAD1, OXSR1, P2RX7, P4HA3, PAAF1, PACS1, PACS2, PACSIN2, PACSIN3, PAIP2B, PALD1, PALLD, PALM2AKAP2, PALMD, PALS2, PAPLN, PAPSS1, PAQR4, PAQR8,
PARD6A, PARN, PARP1, PAX9, PBX2, PBXIP1, PCCA, PCDH12, PCDHGC3, PCK2, PCMTD2, PCSK7, PCYOX1L, PDCD11, PDCD6, PDE12, PDE2A, PDE3A, PDE3B, PDE4B, PDE6D, PDE7A, PDGFB, PDGFC, PDGFD,
PDGFRL, PDK3, PDLIM5, PDS5B, PDZD4, PDZD7, PEG10, PELI2, PEX11B, PEX2, PEX5, PFDN1, PFDN6, PGM2L1, PGP, PGPEP1, PHC1, PHF21A, PHF6, PHF7, PHGDH, PHKA2, PHLDB1, PHLDB2, PIBF1,
PICALM, PIGC, PIGM, PIGN, PIGQ, PIK3C2B, PIK3R1, PIK3R3, PIK3R4, PINX1, PIP5K1C, PITPNA, PITPNM1, PITRM1, PKN1, PKP2, PKP4, PLA2G12A, PLA2G4A, PLCB1, PLCB2, PLCB3, PLCG1, PLCG2, PLCXD2,
PLD2, PLEC, PLEKHA5, PLEKHA8, PLEKHG1, PLK2, PLPP6, PLS1, PLSCR1, PLTP, PML, PMPCA, PMPCB, PNMA1, PNMA2, PODXL, PODXL2, POF1B, POGLUT2, POLA1, POLR3GL, POP5, PPFIBP1, PPM1G, PPM1H,
PPM1J, PPM1K, PPP1CC, PPP1R12B, PPP1R14A, PPP1R16B, PPP1R2, PPP1R21, PPP1R35, PPP1R9A, PPP2R1B, PPP2R5D, PPP3CA, PPT2, PRAF2, PRAG1, PRCP, PREX1, PRICKLE1, PRIM2, PRKAR2B, PRKCA, PRKCD, PRKCH, PRKCSH,
PRKD3, PRKDC, PRMT6, PRORP, PRPS1L1, PRPSAP1, PRPSAP2, PRRG1, PRRT3, PRUNE2, PRXL2A, PSIP1, PSMB9, PTCD3, PTGIS, PTGS1, PTK2, PTK2B, PTK7, PTP4A2, PTPN13, PTPRA, PTPRB, PTPRK, PTPRM,
PTX3, PUS3, PWP2, PYCR2, PYCR3, RAB11A, RAB28, RAB3D, RAB3IP, RAB40B, RAB6B, RAI14, RALA, RALB, RALGAPA2, RALGPS1, RANBP10, RANBP6, RAP1GDS1, RAP2B, RAPGEF5, RARB, RARG, RASA3, RASAL2,
RASGEF1A, RASSF2, RASSF4, RASSF7, RBBP7, RBFA, RBFOX2, RBM12, RBMS2, RDX, REC8, REEP6, RELCH, RELL2, RFX2, RGPD1, RGS3, RGS9BP, RHOB, RHOBTB1, RHOBTB3, RHOF, RHOJ, RHPN1, RIC1,
RILPL2, RIMKLB, RIN2, RIOX2, RIPK2, RIPK3, RITA1, RMI2, RMP64, RNASE1, RND2, RNF13, RNF141, RNF144B, RNF187, RNF20, RNF24, RNF26, RNF34, RNF41, RNF5, RNFT2, ROBO1, RPA3, RPAIN,
RPE, RPGRIP1L, RPH3AL, RPL9, RPS4Y1, RPS6KA1, RPS6KC1, RPUSD4, RRAGA, RRAS2, RRP1B, RRS1, RSAD1, RSBN1L, RSPRY1, RSU1, RTF1, RTL10, RTN2, RTN4IP1, RUNDC3B, RUSC1, RUSF1, RUVBL1, RWDD2A,
S1PR1, SAMD14, SAMHD1, SAP30L, SAXO6, SBF2, SCAMP5, SCAP, SCAPER, SCD, SCD5, SCO1, SCRN2, SDHA, SEC14L1, SEL1L3, SELENBP1, SEMA3A, SEMA3G, SEMA6C, SEMA6D, SENP3, SEPTIN11, SEPTIN4, SEPTIN6,
SERBP1, SERPINB1, SERPINB9, SESN3, SETD3, SEZ6L2, SF3B3, SFR1, SFRP1, SGCE, SGIP1, SGSM2, SH2D3C, SH3BP5, SH3D19, SH3PXD2B, SH3RF3, SH3TC2, SHB, SHC1, SHF, SHMT1, SHROOM2, SHROOM4, SIDT2,
SIK2, SIK3, SIM1, SIMC1, SIN3A, SIPA1, SIRAL1, SIRAL2, SKAP2, SLC12A2, SLC19A1, SLC1A1, SLC22A17, SLC22A23, SLC23A1, SLC25A10, SLC25A11, SLC25A12, SLC25A2, SLC25A23, SLC25A27, SLC25A28, SLC25A29, SLC25A32, SLC25A37,
SLC25A4, SLC27A1, SLC29A4, SLC2A3, SLC2A4, SLC33A1, SLC35D4, SLC35E2B, SLC38A10, SLC38A2, SLC40A1, SLC43A1, SLC45A1, SLC45A4, SLC46A3, SLC48A1, SLC4A8, SLC66A2, SLC6A4, SLC7A7, SLC8B1, SLFN11, SLIT2, SLMAP, SLPI,
SLX9, SMAD3, SMAD6, SMAP2, SMARCC2, SMC3, SMC6, SMG6, SMIM10L2B, SMIM12, SMIM29, SMURF2, SMYD3, SNAI3, SND1, SNPH, SNRK, SNTA1, SNX1, SNX18, SORBS1, SORBS2, SORT1, SOX12, SOX17,
SOX18, SOX4, SOX7, SP100, SPAAR, SPAM1, SPATA13, SPATC1L, SPC24, SPDL1, SPECC1, SPECC1L, SPG7, SPICE1, SPINT1, SPNS2, SPPL2A, SPRY1, SPRY2, SPTAN1, SPTBN1, SPTSSA, SQLE, SRD5A3, SRGAP2,
SRPK1, SRSF8, SSBP2, SSBP3, SSBP4, SSTR1, ST3GAL1, ST3GAL2, ST3GAL5, ST6GAL1, ST6GALNAC4, STAT1, STAU1, STEAP1B, STIM1, STIMATE, STK11, STK32B, STK38L, STK39, STMN3, STRADA, STRADB, STRBP, STX17,
SUDS3, SUFU, SULF2, SUN1, SUOX, SUSD5, SV2A, SVIL, SYNE3, SYNGAP1, SYNGR3, SYNJ2, SYT12, TAB1, TAC4, TACC1, TACSTD2, TAF15, TAMM41, TANC1, TANC2, TANK, TARS2, TBC1D1, TBC1D16,
TBC1D22A, TBC1D2B, TBC1D7, TBC1D8, TBCD, TBCK, TBL1X, TC2N, TCAF2, TCEANC2, TCF19, TCF7L1, TCIM, TCTN2, TCTN3, TDP1, TDRD7, TDRD9, TDRKH, TECPR1, TECPR2, TELO2, TENT5B, TEX2, TFDP2,
TFPI2, TGFB1, TGFB2, TGFBR2, TGIF2, TGM2, THBD, THEM6, THEMIS2, THRAP3, THSD1, TIFA, TIMM10B, TIMM8A, TIMMDC1, TIPE1, TIPE3, TJP1, TKT, TLR4, TM2D2, TM4SF1, TM7SF2, TM7SF3, TMCC1,
TMCC2, TMCC3, TMCO6, TMEM106C, TMEM108, TMEM120B, TMEM121, TMEM131L, TMEM135, TMEM140, TMEM178B, TMEM184B, TMEM186, TMEM203, TMEM204, TMEM260, TMEM37, TMEM59L, TMEM60, TMEM65, TMEM8B, TMOD1, TMOD3, TNFRSF11A, TNFRSF19,
TNFRSF1A, TNFRSF21, TNFSF10, TNFSF15, TNFSF18, TNFSF4, TNIK, TNK2, TNNT1, TNS1, TOM1L2, TOP2B, TOX2, TP53BP1, TP53I11, TPBG, TPCN1, TPGS1, TPGS2, TPMT, TRABD, TRAK1, TRAK2, TRAM2, TRAPPC12,
TRAPPC4, TRAPPC9, TRIB2, TRIM37, TRIM44, TRIM46, TRIM56, TRIM6-TRIM34, TRIM66, TRIM69, TRIO, TRMT10C, TRMT1L, TRNP1, TRO, TRPV2, TSEN34, TSPAN13, TSPAN14, TSPAN15, TSPAN18, TSPAN2, TSPAN5, TSPYL1, TSPYL4,
TSPYL5, TTC23, TTC28, TTC5, TTC7A, TTLL1, TTLL10, TTLL7, TTYH2, TUBA1A, TUBB2B, TUBB4A, TUBGCP6, TUSC2, TWF2, TXNDC5, TXNRD1, TXNRD2, TYW1, UACA, UBE2E2, UBE2R2, UBE2T, UBL4A, UBQLN4,
UCK2, UFSP2, UHRF2, ULK4, UNC13B, UNC13D, URB1, URB2, USP25, USP28, USP32, USP4, USP48, USP53, USP9Y, UTY, UVSSA, VANGL1, VASH1, VAT1L, VCAM1, VCL, VGLL3, VIM, VIPAS39,
VLDLR, VPS26B, VSIR, VWA1, VWA5A, VWA8, VWF, WARS1, WBP1L, WDFY2, WDPCP, WDR11, WDR19, WDR27, WDR3, WDR35, WDR48, WDR54, WDR59, WDR6, WDR7, WDR91, WFS1, WIPI1, WNK4,
WSB1, WSCD1, WWTR1, XPNPEP1, XPO7, XPR1, XXYLT1, XYLT2, YBX2, YEATS2, YLPM1, YTHDC2, ZBTB25, ZBTB48, ZC3H15, ZDHHC14, ZDHHC23, ZDHHC3, ZER1, ZFP36L1, ZFP41, ZFP62, ZFP90, ZFY, ZFYVE28,
ZHX1, ZHX3, ZIC1, ZKSCAN8, ZMIZ2, ZMYND8, ZNF117, ZNF215, ZNF22, ZNF250, ZNF260, ZNF286A, ZNF346, ZNF367, ZNF462, ZNF512, ZNF516, ZNF521, ZNF559, ZNF577, ZNF586, ZNF608, ZNF609, ZNF641, ZNF664,
ZNF671, ZNF711, ZNF775, ZNF827, ZNRF1, ZSCAN16, ZW10

Gene list: GSE77108 4 V 2 SAHA HUMAN
Study: GSE77108
